Gene list: C10ORF55
Species: Homo sapiens
Database: Enrichr library LINCS L1000 CRISPR KO Consensus Sigs
Set type: genes differentially expressed after knockdown, knockout, mutation or overexpression of the named gene
Resource: https://maayanlab.cloud/sigcom-lincs/#/Download

Up-regulated or higher (245):
ACADVL, ACTA1, ACTC1, ACTG2, ACTN2, ADA2, ADO, AK4, AKAP12, AKR1B10, ALDH1A1, ALDH1A2, ALDH3A1, AMPD3, ANK2, APOBEC3B, ARPC1B, ATF3, ATP2A1, AZGP1, B4GALT5, BAMBI, BDH2, BIN1, BIRC3,
BST2, BTG2, BTN3A1, C1R, C1S, C3, C7, CADPS2, CAPN3, CAPN6, CASQ2, CCL5, CD38, CD59, CD74, CDC20, CFB, CFI, CH25H, CHI3L2, CHRDL1, CKM, CLCA2, CNN1, COG7,
COL4A5, COL4A6, CRYAB, CSRP3, CST3, CST7, CXCL13, CXCL5, CYTL1, DES, DGLUCY, DIPK1A, DLK1, DRC9, EFNB2, EGR1, EGR2, ELF5, FABP7, FAM107A, FBLN1, FBLN5, FIS1, FKBP11, FMO2,
FXYD3, FXYD6, G6PD, GABARAPL1, GABRP, GALNT7, GBP1, GIMAP4, GM2A, GPI, GPNMB, GPR171, GPRC5B, GPX3, GSDME, GYG1, GYPC, HACD1, HERC6, HLA-A, HOMER1, HSPB7, ID1, ID4, IDO1,
IFI35, IFITM1, IGF1, IGFBP6, IKBKE, IL2RB, IL2RG, IL32, IL7R, IRF1, IRF6, IRS2, ITK, JCHAIN, KCNJ16, KIFAP3, KLHL41, LAMA2, LAMC1, LAMP3, LCN2, LDB2, LDB3, LGALS3BP, LGMN,
LPAR6, LRIG1, LRRC17, LTF, MAGEA1, MAGEA12, MAGEA3, MAGEA4, MAGEA6, MAGED1, MAN1C1, MB, MDK, MED24, MEIS2, MET, MGAM, MME, MMP1, MMP7, MOXD1, MSL1, MSMB, MSRB2, MT1F,
MTMR11, MUC5AC, MVP, MXRA7, MYBPC1, MYBPC2, MYL1, MYL2, MYL6B, MYOZ2, NBAS, NCOA1, NDRG2, NES, NISCH, NLRP2, NRCAM, NUCB1, NUDT9, OGN, OPTN, OXTR, PACSIN2, PADI2, PBX1,
PBXIP1, PDE4DIP, PDZRN3, PEG3, PFKM, PFN2, PHF11, PI3, PIK3CD, PLBD1, PLCB1, PLPP3, PLTP, PRAME, PRMT1, PSMB8, PSMB9, PTHLH, PTN, PTX3, RASGRP1, RGS1, RNF167, ROBO1, RRAGD,
RRBP1, S100A12, S100P, SEMA3C, SFRP1, SLC22A4, SLC25A11, SLC4A4, SLC7A1, SLN, SLPI, SMARCD2, SMPX, SNCA, SND1, SOBP, SORBS1, SPARCL1, SPRED2, SRPX, SVIL, SYNM, TARP, TBC1D4, TCN1,
TCTN1, TGM2, TIMM17B, TLE4, TNFAIP3, TNFSF10, TNNC1, TNNC2, TPST1, TRAF3IP2, TRIM38, TRIP6, TSPAN8, TSPYL5, TTN, UCHL1, VAT1, VWF, WNT5A, WWTR1

Down-regulated or lower (244):
ABCD3, ACAT2, ADIRF, AFM, AGPAT5, AIDA, AKAP8, ALDH1B1, ANKRD10, AOPEP, ARF6, ARHGAP29, ARNT2, ASS1, ATAD2, ATP6V1G1, ATP8B1, BEX1, BGN, BICD2, BPHL, BRD2, C1D, C4BPB, CA12,
CA2, CALD1, CALML5, CASP2, CCNE2, CCP110, CD40, CD55, CDH11, CEMIP, CLDND1, CLEC2B, CNIH4, CNN3, CNPY3, COBLL1, COL10A1, COL11A1, COMP, CRABP2, CRIP1, CRIP2, CRLF1, CRYZ, CSGALNACT2,
CST1, CST6, CTBP2, CTSZ, CXADR, CXCL14, DBI, DCTN6, DDX3X, DEGS1, DHFR, DNAJC12, EEF1E1, EIF2S3, EIF5, ELOC, EMP2, ENOPH1, ENY2, EPS8, ERBB3, ESR1, EZR, FADS1, FADS2,
FASN, FBP1, FBXO28, FCER1A, FDPS, FLG, GLUD2, GNE, GREM1, GRHPR, GSE1, HACD2, HACD3, HAUS2, HELLS, HIP1, HNRNPK, HOXB6, HOXC10, HOXC6, HOXD1, HS2ST1, HSD17B6, HSPA13, HSPE1,
ID2, IGFBP5, INHBA, INSIG1, INSR, IREB2, IRX5, ISCA1, ITGB3BP, KCTD5, KIF14, KIF1A, KIF23, KLF6, KLK7, L1CAM, LAMP5, LOXL1, LRP8, LRRC15, LRRC40, LSM5, MAN1A1, MAP2K1, MAP7,
MARCO, MELK, MMP11, MPC1, MRPL13, MRPL18, MXRA8, MYO1B, NAT1, NKAIN1, NNT, NPTX2, NVL, OLFM1, OSBPL8, PANK3, PCK1, PCLAF, PCP4, PFDN4, PGAM1, PHF20, PHTF2, PID1, PLAAT3,
PLAU, PLG, PLPPR1, POLR2K, PON1, PON3, PPP4R3A, PPT1, PRKACB, PRPF3, PSAT1, PTPN3, PTS, RAB1A, RAB25, RAB4A, RABGGTB, RAPGEF5, RBM34, REG1B, REV1, RHOB, RNF138, RPA3, RPF1,
RPS17, RSL24D1, RTN4, RWDD1, S100A2, SARAF, SC5D, SCAF11, SCAF4, SCD, SCGB1D2, SCGB2A2, SDC2, SELENOF, SELENOT, SERINC5, SFPQ, SLC1A1, SLC20A1, SLC25A5, SLC30A1, SLC31A2, SLC35D1, SLC38A1, SLC38A2,
SLC38A4, SLC39A6, SLC39A8, SNRPE, SNRPG, SNX13, SOWAHC, SPIN1, SRP9, SRSF10, ST3GAL1, TBC1D9, TBCA, TGFBI, THBS2, THY1, TIMM22, TIMP3, TM7SF2, TMEM126B, TMEM176B, TMPO, TMSB15A, TMX1, TOB1,
TOPORS, TOX3, TPSAB1, TPSB2, TRA2A, TXLNA, TXN, UBE2B, USP3, VCAM1, VCPKMT, YTHDC2, YTHDF1, YWHAB, ZBTB18, ZBTB35, ZNF124, ZNF721, ZWILCH
